# GSE217115 3 V 0 ALECTINIB MOUSE

Organism: Mus musculus
Source: Enrichr library RummaGEO DrugPerturbations 2025
Set type: genes differentially expressed after treatment with a drug or compound
Resource: https://rummageo.com/

Up-regulated or higher (525):
Aamdc, Abcd1, Ablim3, Abracl, Acaa1a, Acadvl, Acot9, Acta2, Adamts5, Adamts6, Adamts9, Adcy7, Adcy9, Adgrf5, Adgrg6, Adrb2, Ajuba, Ak1, Akap6, Akr1a1, Amotl2, Ankrd1, Ankrd55, Anxa1, Anxa6,
Aopep, Aph1b, Apob, Arhgap24, Arhgap36, Arhgef10, Arhgef17, Arhgef18, Arhgef19, Arl6ip5, Armc9, Arsj, Arvcf, Astn2, Atg4a, Atl1, Atl3, Atoh8, Atp2b4, Atp6v0a4, Atxn7l1, Avpr2, Axin2, Baalc, Bcas3,
Bcl11b, Bdnf, Bex3, Bmpr1b, Borcs8, Brinp3, C1qtnf1, C1qtnf6, C1rl, Ca13, Ca5b, Cacna1a, Cacng6, Cald1, Calhm2, Calhm5, Casd1, Cav1, Cavin2, Cavin3, Cavin4, Ccdc102a, Ccdc122, Ccdc28b, Ccdc80,
Ccdc9b, Ccl2, Ccn1, Ccn3, Ccn4, Ccn5, Cd24a, Cd99l2, Cdh12, Cdh2, Cdkl1, Cep126, Cep15, Cgref1, Chmp4c, Chp1, Chrna3, Chrna5, Chst3, Cimip6, Cited2, Cln6, Clstn1, Clvs2, Clxn,
Cnn2, Cnn3, Cobll1, Col11a1, Col12a1, Col1a2, Colec10, Colq, Comt, Coq3, Cpt1a, Crispld1, Crppa, Crygs, Csf1, Csrp1, Cstpp1, Ctnnbip1, Ctns, Ctps2, Ctxn3, Cyld, Cyp1b1, Cyp26b1, Cyp39a1,
Cys1, Decr1, Dennd2b, Dio3, Dlk2, Dnajc12, Dse, Dspp, Dusp14, Dynlt3, Ebpl, Eda, Edn1, Elmo1, Emilin1, Eng, Enox2, Entrep3, Epb41l1, Epb41l2, Epb41l4a, Epdr1, Epha7, Ephb6, Etfdh,
F8, Fam110b, Fam120c, Fam135b, Fam32a, Fancg, Far1, Fat4, Fbxo17, Fbxo25, Fgd3, Fhod3, Filip1l, Fkbp10, Fkbp14, Fkbp8, Flnb, Fndc7, Fosl2, Foxg1, Foxp1, Frem1, Frmpd4, Fscn1, Fst,
FTL, Fto, Fyb2, Fzd6, Fzd8, Gab1, Gabra3, Galnt10, Galnt13, Galnt9, Gamt, Gask1a, Gdf5, Gdpd2, Gja1, Gjb4, Glipr1, Gls2, Glt8d1, Gnai1, Gnb4, Golim4, Gpld1, Gpnmb, Gpr173,
Gprin3, Grb14, Gria3, Grm4, Gsn, Gtsf1, Gucy2f, Gxylt2, Gzmb, Hecw1, Herc6, Hey2, Htra1, Ids, Ikbkg, Il15, Il17rc, Il18, Il1rapl1, Il1rl1, Ilk, Inhba, Invs, Irak1bp1, Irs2,
Islr, Itgb5, Itgb8, Itpripl2, Kalrn, Kank2, Kansl1l, Kcna4, Kcne2, Kcnu1, Kctd1, Kctd17, KIAA0408, Mpp1, Kif5a, Kif9, Kifap3, Kirrel3, Klhl22, Klhl26, L3hypdh, Lactb, Lama2, Lamc1, Large1,
Lctl, Lhfpl1, Lhx1, Lims1, Lin28b, Lmo7, Lonp2, Loxl4, Lpar1, Lpar4, Lrrc15, Lrrc4c, Lrrc73, Lrrc75b, Lrrd1, Lrrn4cl, LTO1, Lurap1l, Lxn, Lypd6, Maged2, Magi3, Man2b1, Maoa, Masp1,
Mcc, Mcf2l, Mcts1, Mcub, Mdh1, Megf9, Mfap5, Mgll, Micu2, Mmp11, Mme, Mrgpre, Mrgprf, Msrb3, Mtcl3, Mustn1, Mxd4, Myl10, Myl6, Myl9, Myo10, Naaa, Nap1l2, Ncald, Nedd4,
Nek3, Neu3, Neurl1a, Nfib, Nme5, Npas2, Npy1r, Nqo1, Nrp1, Ntn1, Ntn4, Nuak1, Numa1, Odad3, Ogn, Omd, Oprl1, Optn, Id3, Orai3, Orm1, Osbpl3, P4ha3, Palld, Palmd,
Pappa, Parp12, Parp3, Parva, Pbx1, Pbxip1, Pcdh18, Pcolce, Pde8a, Pdgfc, Pdk4, Pex13, Pgbd5, Pgrmc1, Phka2, Pik3r1, Pkia, Pla2r1, Plaat3, Plpp1, Plscr2, Plscr4, Plxnb3, Podnl1, Poglut3,
Ppm1e, Prdx2, Prkci, Prkd1, Prr7, Prss23, Prss51, Psca, Ptch1, Ptchd4, Ptger4, Ptgr1, Ptprd, Ptprk, Rab30, Rab36, Rab8b, Rab9, Ranbp17, Rasl12, Rassf9, Rbm20, Rcan2, Rel, Rep15,
Rftn2, Rgs10, Rigi, Rims2, Rnd3, Rpgrip1l, Rprm, Rsu1, Rtl3, S100a4, Samhd1, Sarm1, Scn2a, Scn3a, Scrn1, Sdc3, Sema3a, Sema3d, Sema4f, Serinc1, Sfxn3, Sfxn4, Sh3bgrl, Sh3bp4, Sh3bp5l,
Shank2, Shisa4, Shroom1, Sipa1l1, Slc22a14, Slc25a20, Slc27a5, Slc28a1, Slc2a13, Slc31a2, Slc38a3, Slc49a3, Slc49a4, Smad9, Smarca1, Snapin, Snta1, Snx16, Sod3, Sohlh2, Sorbs2, Sparc, Sphk1, Sptlc3, Srpk3,
Ssbp2, Ssc5d, Sspn, Sstr3, St3gal2, St3gal5, Stard13, Stxbp6, Sun2, Sybu, Synpo2, Syt11, Sytl2, Tango2, Tapbp, Tas1r2, Tax1bp3, Tbccd1, Tcaf1, Tceal5, Tcta, Tent5c, Tex264, Tg, Tgfb2,
Tgfb3, Tgfbr2, Thbs1, Themis, Thoc7, Thsd1, Thsd7a, Timp2, Timp3, Tjap1, Tlr7, Tm4sf1, Tmeff2, Tmem130, Tmem260, Tmem44, Tmem67, Tmem86a, Tmod2, Tmtc4, Tnfrsf11b, Tnfrsf19, Tnfsf12, Tnk2, Tnrc18,
Tns3, Togaram2, Tpm1, Tpm2, Tpm4, Trim2, Trip6, Trmt2b, Trpm8, Trpv6, Tsga10, Tspan4, Tspyl1, Tspyl4, Tspyl5, Ttc23l, Ttc28, Ttyh2, Tubb2a, Tuft1, Txlnb, Ubd, Ube2u, Uchl1, Ulk2,
Urod, Vcan, Vcf2, Vcl, Vegfc, Vegfd, Vnn1, Vps35l, Vps41, Vwa8, Wdpcp, Wdr17, Wdr45, Wnt2, Wnt4, Wwc2, Xaf1, Xkr4, Xpnpep2, Zc2hc1a, Zc4h2, Zdhhc15, Zfp579, Zfp672, Zfp90

Down-regulated or lower (505):
Abcb1b, Abcb9, Acan, Ace, Acsbg1, Acy3, Adam17, Adgra2, Adgre5, Adissp, Adss2, Agap1, Aldh1a3, Alpk2, Ankrd9, Anks1, Antxr2, Ap1s3, Hap1, Aqp8, Areg, Arhgap18, Arhgap22, Arhgef4, Arhgef7,
Arid5a, Arl4a, Arrdc3, Artn, Asap2, Atf6b, Atp1b2, Atp8a1, B4galt3, Baiap2l1, Bambi, Bbln, Bcas1, Bcl2, Bcl2l1, Bcl2l14, Bdkrb2, Bend4, Bhlha15, Bicdl1, Bmp7, Bmx, Bpifb4, Bri3bp, Brsk1,
Btc, Bzw2, Ca12, Ca2, Ca8, Cadm1, Camk2n1, Casp3, Ccbe1, Ccdc88c, Cd276, Cd53, Cd55, Cdc42ep4, Cdh15, Cdh6, Cdk20, Cdk5r2, Cdk9, Cdyl2, Cers3, Cfl2, Chchd10, Chka, Ckb,
Cnksr3, Cnnm4, Col18a1, Col4a1, Col4a4, Cops3, Cpne1, Cracdl, Creb5, Creld2, Crls1, Csf2, Cst6, Ctsc, Cxadr, Cxcr3, Cyb561, Cystm1, Cyth4, Dab2, Dab2ip, Dagla, Dcdc2a, Dcun1d4, Ddah2,
Ddhd1, Dennd11, Dennd3, Dgkd, Dgkk, Dhh, Dhrs7c, Disp2, Dkk2, Dll1, Dmkn, Dnaaf5, Dnajc21, Dner, Dock4, Dock8, Dok7, Dusp2, Dusp4, Dusp5, Dusp6, Dusp9, Dyrk3, Egflam, Enthd1,
Eomes, Epn2, Ermp1, Etv4, Etv5, Eva1c, Evi5, Eya2, Ezr, F2rl1, Fam135a, Fam217b, Fam78b, Fer1l6, Fgd6, Fgf2, Fip1l1, Flt4, Fmnl1, Fosl1, Foxc2, Foxl1, Fstl4, Furin, Fut8,
Fxyd5, Fzd4, Fzd9, Gad2, Galnt3, Gas2, Gdpd5, Gfpt2, Gfra1, Ggct, Git1, Golm1, Golm2, Gprc5a, Grhl2, Grtp1, Hapln4, Has3, Hbegf, Hes1, Hic1, Hid1, Hif1a, Hk2, Hmga1,
Hmga2, Homer1, Hoxa4, Hrh1, Hspa5, Ibtk, Ido2, Igfbp4, Igsf5, Il19, Il33, Insm1, Insyn1, Ints6l, Iqgap2, Irf2bp2, Isyna1, Itga2, Itga4, Itga6, Itga7, Itpr3, Itprid2, Jag1, Jag2,
Jmjd7, Kcne3, Kcnh2, Kcnj4, Kcnk2, Kcnk5, Kcnn4, Kctd3, Kdf1, Kdr, Kif5c, Klf4, Klf5, Klk8, Krt18, Krt20, Krt39, Krt40, Lama3, Lamb1, Lclat1, Ldlrap1, Lgi3, Lgr6, Lif, Lifr,
Lmo1, Lmtk3, Lratd1, Lrfn3, Lrp8, Lrrc66, Ltb4r1, Ly6g6d, Mall, Map2k6, Map3k2, Map3k6, Mast4, Lpcat4, Mboat2, Mcrip2, Mctp2, Megf10, Megf6, Mex3b, Mfsd2a, Mgat4a, Mgat5, Mipol1, Morc4, Mrc1,
Mrpl38, Mst1r, Mtcl1, Mtln, Mtmr10, Muc5b, Myh10, Myo3b, Myom3, Myrf, N4bp3, Nampt, Nbeal2, Ncoa3, Necap1, Nectin1, Nfe2l2, Nfkbid, Nfxl1, Nfyb, Ngfr, Niban1, Nkd2, Nol4l, Notch1,
Nptx1, Npy4r, Nr4a1, Nrarp, Nrip1, Oaf, Odc1, Onecut2, Orai1, Osgin1, Otop3, P2ry2, Pacrg, Pacs1, Padi2, Padi3, Padi4, Papln, Paqr5, Paqr9, Parvb, Pawr, Pcdh1, Pced1b, Pcsk6,
Pdgfra, Pdia6, Pear1, Pgap1, Phc2, Phlda1, Phlda2, Pi4k2b, Piezo2, Pik3c2b, Pilra, Pim3, Pitpnc1, Pitx1, Pkhd1l1, Pla2g1b, Plau, Plekhh1, Plk3, Pof1b, Ppard, Ppp1r13b, Ppp1r1b, Prdm8, Prex1,
Prkab1, Prkcd, Prkg2, Procr, Prokr2, Proser2, Prr5, Prss16, Prss22, Prss48, Prxl2a, Ptgs1, Ptp4a3, Ptpn22, Ptpn5, Pxn, Tns1, Qtman, Rab27b, Rabggta, Rai14, Ralgapa2, Rap1gap, Rap1gap2, Rasef,
Rasip1, Rasl11b, Rbbp8nl, Rbm38, Rbm47, Rbpj, Rbpjl, Rcor1, Rcor2, Reep6, Rgs2, Rhpn2, Rin1, RNF113A, Rnf213, Rpia, Rpl8, Rufy4, Rundc3b, Ruvbl2, S100a8, Cabp1, Sack1g, Scin, Scn5a,
Scn8a, Sdcbp2, Sdf2l1, Sec11c, Sel1l3, Sele, Sema4b, Sema4d, Sema6d, Sema7a, Septin6, Serpinb2, Sfxn5, Spp1, Sgsm1, Sh2d5, Sh3bgrl2, Sh3bp2, Shank3, Siglec15, Sipa1l2, Sipa1l3, Sirpa, Slc13a1, Slc14a1,
Slc16a1, Slc16a6, Slc19a2, Slc1a5, Slc20a1, Slc20a2, Slc23a2, Slc2a1, Slc2a4, Slc35d1, Slc35h1, Slc38a1, Slc45a3, Slc4a11, Slc5a11, Slc68a1, Slc7a11, Lat2, Slco4a1, Slk, Smad3, Smg7, Smg9, Smim36, Snph,
Soat1, Socs1, Sox9, Spint2, Spout1, Spred1, Spred2, Spred3, Spry2, Spry4, Sptbn5, Srcin1, Srp72, St3gal1, Stard10, Stard5, Stk39, Stk40, Stom, Styk1, Sulf2, Syce2, Syde2, Syngr1, Syngr3,
Sys1, Tbc1d1, Tcf7, Tecpr1, Tgfa, Tgfbr1, Thsd4, Timcc, Tmem121, Tmem125, Tmem156, Tmem179, Tmem181a, Tmem229b, Tmem51, Tmem63b, Tnfaip2, Tnfrsf12a, Tnfrsf21, Tnfsf13b, Tnnt2, Traf4, Trh, Trib1, Trim10,
Trim54, Trim8, Tspan2, Uaca, Ubald2, Ubash3b, Ube2ql1, Ubl3, Unc13a, Unc13c, Ung, Vangl2, Vasp, VENTX, Vps37b, Wars1, Wasl, Wnt7b, Ywhag, Zbtb42, Zfp2, Zfp277, Zfp36l2, Zfp598, Zfp608,
ZNF23, ZNF566, ZNF7

Study: GSE217115
